# CPC006 NCIH596 6H-BRD-K68548958-20.0

Organism: Homo sapiens
Source: Enrichr library LINCS L1000 Chem Pert
Set type: genes differentially expressed after treatment with a drug or compound
Resource: https://clue.io/

Up-regulated or higher (122):
TFPI, OSGIN1, COCH, BCL6, PTPRF, PPAN, RELB, BRD3OS, PTK2B, ZKSCAN5, FASTKD1, NPM1, NBR1, ADA, SPINK2, ZNF83, SFRP1, HAVCR1, DLGAP2, ITPK1, AURKA, GZMA, TCP10L3, PSMA7, AAGAB,
DTNA, ITGA2B, KDM6A, INPP4A, DNMT1, RIMS2, NTS, NR0B2, SNAP25, CA12, TADA3, UBQLN2, COPS8, CLCN7, ESR1, MEIS3P1, NR0B1, ATIC, CCL25, TBC1D1, POU5F1P4, KLK10, MTMR7, ZWILCH, ETF1,
ADAMTS7, AKR1C3, MAP2K2, MEAK7, MRM1, HTR3A, RBKS, AIPL1, POU3F2, SPDL1, APC, CA14, BTNL2, TLK1, COL4A3, INE1, ITSN2, APBA1, CTAG2, RTN3, IPPK, HUNK, KLK2, DUSP14, WASHC3,
LMO4, CETN1, PRG4, ITGB1, GBE1, ITGA4, INVS, COPS7B, IL17RC, NCR3, ZC3H7B, JPT2, IDS, FOXM1, XK, HEMK1, PPFIBP1, HUS1, ACTL7A, NRG1, CD4, RPA2, KCNN1, MTF2, PATJ,
ATXN3, INHBE, KLHL22, PPP1CA, KNL1, ADCK2, GABPB1, NOX4, SMYD3, MTCL1, GABBR2, NPY4R, BTF3P11, UBR7, APOE, DICER1, TCF3, GYS1, C5, CEP76, FBP2, ZNF821

Down-regulated or lower (55):
ADRB3, AKR1C1, AP3S2, APEH, APOC4, ASGR2, ASH1L, ATF7IP, ATP6V0A2, ATRX, ATXN7L1, BIRC3, BLK, BRCA2, CAPRIN2, CCL5, CD14, CD164, CD3E, CDC14B, CDX1, CELF2, CEP135, CEP85, CHKA,
CHPF2, CIB2, CRYGC, CUL4B, DCAF8, DENR, DNAH3, DNAJC4, DOCK6, EHMT1, EPS8L2, FDFT1, GABRR2, GSTZ1, GZMK, HLA-DRA, HNRNPF, LARP1, MAPKBP1, NR3C1, NR3C2, NTRK2, PSMG1, PTPRK, PUM2,
PWP1, QTGAL, RAB11FIP2, RAB27A, RAC2
